Set: Salsoline
Species: Homo sapiens
Database: Enrichr library LINCS L1000 Chem Pert Consensus Sigs
Set type: genes differentially expressed after treatment with a drug or compound
Resource: https://maayanlab.cloud/sigcom-lincs/#/Download

Up-regulated or higher (247):
A2M ACSL5 ADAMDEC1 ADAMTS5 ADGRE5 ADH1C AFP AHCYL1 ALDH2 ALS2CL ANKRD28 AP1S2 AQP8 ASL ASPH ATOX1 ATP1A1 ATP1B3 ATP5PF BIRC7 C1QBP CALB1 CALD1 CAPRIN1 CASP2
CCL19 CCL20 CCL21 CCL8 CCN1 CD164 CD27 CD44 CD81 CDH17 CEMIP2 CFAP298 CHP2 CHPT1 CLCA1 CLCA4 CLEC11A CLIC5 COQ8A CPM CPNE1 CREG1 CRK CTSC CTSZ
CXADR CXCL13 CXCL9 CYB5A CYP4B1 DAD1 DCT DDX3Y DHRS2 DIPK1A DNMT3B EDNRB EHF EIF1AY EIF2S3 EIF4A3 EIF5A ELF3 EMX2 EREG ERG ETHE1 FABP1 FABP5 FASTKD5
FLG FTO GCG GCH1 GDE1 GDF15 GINS1 GLTP GNAI3 GP1BB GPA33 GPM6B GPNMB GPSM2 GRB7 GSTP1 HLA-B HLA-DRB1 HNRNPF HOXB6 HOXB7 HSD11B2 HSD17B2 IARS2 IBSP
ID3 IGLL1 IKZF1 IL7 INHBB INPP5F ITGA6 ITGAE ITGB1BP1 ITPR1 JAG1 KDM5D KLK8 KRT20 KRT81 L1TD1 LEFTY1 LGALS3BP LGALS4 LGR4 LGR5 LIMK2 LMO2 LOX LRIG1
LRRC37A3 LRRFIP1 LUM MAB21L1 MAB21L2 MAN1A1 MCL1 MCM4 MECOM MED6 MFAP4 MLANA MRPS16 MS4A12 MSL1 MT1E MT1G MT1H MT1HL1 MT1X MT2A MUC2 MUC4 MYB MYC
MYO5C NDRG3 NEFM NFIB NFKBIB NPDC1 NPIPB3 NPM1 NPY NT5E NUDT15 P2RY14 PCLO PCNA PELI2 PGAM1 PHACTR4 PI3 PLAGL1 PLCB4 PLIN3 PLS1 PLS3 PMEL POLR2K
POU4F1 PPA1 PRDX1 PRR5L PRSS12 PRSS3 PTGER3 PTGFR PYCARD RAB1A RAB2A RBM39 RCAN1 REV3L RFNG RGCC RNF167 RPS4Y1 RUNX1T1 S100A2 SCAND1 SCG2 SCNN1A SDC2 SELENOP
SERINC5 SF3B1 SFRP1 SFTPC SINHCAF SLC16A1 SLIRP SLPI SLURP1 SMAD1 SMCO4 SPINK1 SPINK4 SPON1 SPTBN1 SRSF1 SRSF6 STAG3 STMN2 SUV39H1 SYBU TBX2 TCFL5 TFRC TM7SF3
TMEM230 TMPRSS2 TOP2A TOX TRAM1 TRIM22 TRPV6 TYR TYRP1 UBE2G2 UGP2 USP9Y VAPB WDR45B WT1 XBP1 YWHAB YWHAE YWHAZ ZMYND8 ZNF273 ZNF721

Down-regulated or lower (246):
ABAT, ACKR3, ADAM28, ADCY9, ADGRG6, ADM, ADO, AGL, AGO2, AGT, AKR1C2, ALOX5AP, AMIGO2, ANXA5, ANXA6, AQP1, AQP3, ARHGEF7, ARMCX3, ASNS, ATP11B, ATP1A2, AUTS2, BAD, BAG3,
BANP, BASP1, BCL2A1, BCL3, BID, BIN1, C5, C5AR1, CADM1, CASP10, CAST, CCL4, CD14, CD163, CD300A, CD36, CD48, CDC25B, CDC42EP3, CDH3, CDK17, CDS1, CFB, CGA, CHST15,
CNPY3, COBLL1, COL2A1, CRELD2, CRTC3, CSTF2T, CTSO, CYBA, CYTIP, DACH1, DDIT3, DDIT4, DNAJA3, DNAJB1, DNAJB6, DNAJB9, DNAJC1, DUSP22, DUSP5, ECI1, EGR2, EHBP1L1, EHD1, EPHX2, ERAP1,
EYA1, FBP1, FCER1G, FCGR3B, FEZ1, FLRT3, FMO1, FTH1, G0S2, GALC, GALNS, GAREM1, GATM, GBA3, GSDME, GSTA1, HBB, HBD, HCLS1, HERC1, HIVEP1, HMOX1, HOMER3, HS3ST1, HSPA1A,
HSPA6, HSPA8, HSPB8, HSPH1, IER5, IFI6, IGFBP6, IL10RA, IL2RG, INTS6, IPO13, ITPR3, JMJD6, KCNJ15, KCNJ16, KDM6A, KIAA0753, KRT17, LAMC2, LAMP5, LCN2, LTBP3, LY6E, LY9, MAFB,
MAGED2, MANF, MAOB, MAP4K4, MB, MDFIC, MEIS2, MINPP1, MMP10, MORC4, MS4A4A, MS4A6A, MSANTD2, MSRB2, MYO1F, NAMPT, NAV3, NEFH, NELL2, NES, NFKB1, NFKB2, NID1, NKX3-1, NLRP2,
NMRK1, NPRL2, NQO2, NR4A1, NRCAM, NRGN, NUCB1, NUDT11, P2RX4, P3H2, PAAF1, PARP12, PDE4A, PDGFC, PDZK1IP1, PGM3, PHLDA1, PIR, PITPNC1, PJA1, PLBD1, PLCB1, PLIN2, PLK2, PNKP,
PPBP, PRG2, PUDP, PXMP2, QPRT, RBP1, RELB, RGS2, RNASE1, RNASE6, ROBO1, RTN1, S100A12, S100P, SCD, SEC16A, SEC24A, SERPINH1, SH3BGR, SLC12A7, SLC16A4, SLC17A3, SLC27A2, SLC7A7, SMC1A,
SOX9, SRGN, STAT4, SULT1C2, SUPV3L1, SYT1, TAPBP, TATDN2, TBL1X, TBX3, TCIM, TCN1, TCTN1, TFF1, TFPI, TM4SF4, TNFAIP2, TNFAIP8, TNNT1, TP63, TPBG, TPD52L1, TRAP1, TRIB3, TRIM29,
TTN, TUBB6, TYROBP, UBQLN2, UCHL1, UGCG, UGDH, VCAM1, VWF, WDR44, WLS, XPA, YME1L1, ZBTB20, ZBTB43, ZC3H12A, ZHX2, ZNF189, ZNF331, ZNF532, ZW10
